Silenced gene: ZNF219
Species: Homo sapiens
Database: CM4AI KOLF21J CRISPRi Gene Perturbation Atlas, Harmonizome

Up-regulated genes (208):
ACOXL, ADGB, AGT, AKR1B15, AMIGO3, APBB1IP, APOBEC3H, APOD, APOOL, AQP3, ARID3B, ASCL5, ATP1A4, BBC3, BNIP5, BSPH1, BSX, C1orf167, C1QTNF9B, C20orf144, C20orf202, CARD6, CCDC87, CCR7, CD5L,
CDH17, CEACAM5, CEP97, CLDN7, CLEC12A, CLEC18A, CREG2, CROCC2, CSGALNACT1, CT55, CTAGE1, CTSW, CTTNBP2NL, CYBB, DENR, DNAH12, DNAI7, DOK2, DRD5, DSPP, DXO, ECM1, EPX, ESAM, EXOC3L4,
FAM149A, FAM161B, FAM43B, FCHSD1, FLNB, FOXN4, FYB1, GAGE10, GAL, GBP4, GCNT3, GCNT4, GJA9, GMNN, GPR83, GSTT4, H2BC8, H4C8, HAX1, HCCS, HEATR9, HIGD2B, IFIT2, IL2RA, INPP5J,
ITGA9, JCHAIN, KCNA2, KCNC2, KCNE1, KCNS1, KIAA0232, KIAA0825, KLHL14, KLK12, KNCN, KRT72, KRTAP4-9, LAMP5, LCT, LHX6, LILRB3, LRRC3B, LRRC74A, LRRK2, LY9, MC5R, MCHR2, METTL21C, MGAT5B,
MICAL1, MOB1B, MOSMO, MRPS10, MYO1G, NECTIN4, NFIA, NLRP9, NOX1, NPPB, NR2F2, NT5C1B, NUGGC, OGT, OLA1, OR14J1, OR1L8, OR2B2, OR4D9, OR51A4, OTOP2, P2RX2, PBOV1, PCDHGB5, PCDHGC4,
PDCD7, PGLYRP1, PITX1, PKDREJ, PLEK, POU2AF1, PRM1, PRND, PSMB8, PTGER1, PTPRD, PVRIG, RAB32, ROS1, RPH3A, RTL10, RUSC1, RYR2, S100A13, S100PBP, SAMD7, SBSN, SCGB1A1, SCGN, SELE,
SEMA6A, SERPINB11, SH3TC1, SLC22A16, SLC39A2, SLC41A2, SMYD1, SOAT2, SOSTDC1, SP6, SPAG8, SPINK14, SPINK6, SPINK9, SPRR1B, SPX, ST18, ST8SIA6, SVIL, SYAP1, TAB1, TAF1L, TAS2R46, TAS2R50, TCF21,
TDRD10, TENT5D, TEX52, TLR7, TMEM119, TMEM170B, TMEM217, TMEM88, TOR1AIP2, TPRX1, TRAPPC1, TRARG1, TRIM63, TSPYL1, TTC36, UBE2U, UCP1, VGLL2, WASF1, WDR87, WFDC8, XKR3, YPEL4, ZBTB14, ZC3H18,
ZDHHC20, ZFP28, ZNF155, ZNF525, ZNF622, ZNF71, ZNF831, ZNRF4
